# Purified Dermal Adipocytes Inguinal GSE128719 1

Organism: Mus musculus
Source: Enrichr library RNAseq Automatic GEO Signatures Mouse
Set type: genes differentially expressed between conditions of a GEO RNA-seq study

Up-regulated or higher (250):
Aatk, Abca9, Abcc3, Adam33, Adamts2, Adamts5, Adgre1, Agt, AI464131, Akt1s1, Alox5, Alox5ap, Aoah, Apcdd1, Arap1, Areg, Arhgdib, Atp13a2, Atp6-ps, Bahcc1, Bcl9l, C1qa, C1qb, C1qc, C3ar1,
C5ar1, C6, Capn1, Casp1, Cavin3, Cbr2, Ccl12, Ccl3, Ccl4, Ccl6, Ccl8, Ccrl2, Cd163, Cd209g, Cd68, Cd83, Cd86, Cdkl4, Cfh, Cfp, Chpf, Cited2, Clec10a, Clec4a3, Clec4e,
Clstn2, Cmya5, Col15a1, Col5a3, Colec12, Csf1r, Ctsa, Ctsh, Ctss, Cxcl2, Cybb, Cyth4, Dab2, Ddr1, Ddx19b, Dmpk, Dock2, Dpt, Dynlt1a, Ednra, Eepd1, Efs, Lbp, Enpp2, F13a1,
Fcer1g, Fcgr2b, Fcgr3, Fcna, Fcrl2, Fermt3, Fgf13, Fhl1, Fmr1, Folr2, Fyb1, Gas6, Gas7, Gga1, Glis3, Gltp, Gm15725, Gm28230, Gm6644, Gprin1, Grb14, Grn, H2ac18, H2bc22, Hdac9,
Hip1, Hk3, Hmgn2-ps1, Hoxd4, Hpgds, Hpse, Hspa1a, Hspa1b, Htra3, Ifi209, Ifi30, Ifnb1, Igsf6, Il10, Il1a, Il1b, Il1rn, Iqgap2, Irs1, Irx1, Irx2, Irx5, Itgam, Itsn1, Kank2,
Krt15, Krt17, Krt5, Laptm5, Lcp2, Lep, Lgmn, Lhfpl2, Lilrb4a, Lilrb4b, Llgl2, Lrg1, Lrp1, Lrp3, Lrrc25, Ltbp3, Ly86, Lyz2, Lzts2, Mafb, Man2b1, Man2b2, Mrc1, Ms4a6b, Ms4a7,
Mthfr, Mup17, Mup3, Mup7, Ncf1, Nckap1l, Nfic, Nid2, Ninj1, Nlrp3, Nog, Notch2, Npl, Nrn1, Nrxn1, Oasl1, Osbpl5, Osm, P2ry12, P2ry6, Pf4, Pgap6, Phldb1, Phyhd1, Pid1,
Pigs, Pik3r2, Pirb, Pla2g15, Plbd2, Pld3, Pld4, Plek, Plod3, Plxna1, Prr16, Prr5, Prrg3, Prrx1, Ptafr, Ptch2, Ptgfr, Ptpn6, Ptprf, Ptprj, Rab11fip5, Rab3il1, Rab7b, Rac2, Rara,
Rasgrf2, Rbms3, Rgs7bp, Rhbdf1, Rnasel, Rpl39l, Rtn4rl1, Sbsn, Sema5a, Serpinb8, Serping1, Siglec1, Sirpa, Slc16a12, Slc2a13, Slc37a2, Slc8b1, Slc9a9, Slfn2, Slit2, Spi1, Stab1, Stard8, Sufu, Syk,
Tasl2, Tenm4, Tgfbi, Timd4, Tlr7, Tlr8, Tmem106a, Tnf, Tnfrsf1b, Tnk2, Tsc22d3, Tspan17, Ttyh2, Twist1, Tyrobp, Tysnd1, Vdr, Wdr62, Wdr81, Wfdc17, Zfp219, Zfp423, Zfp947, Zic1, Zic4

Down-regulated or lower (249):
Serpine1, Fam227a, Slfn5, Myh11, Ets1, Adamts1, Timp3, H2-Q6, Sema7a, Nod2, Slc28a2, Flt1, Chst15, Rnd1, Gm15737, Thbs1, Gclc, Igtp, Pde4b, Rgs16, Zbtb46, Hbb-bt, Gpihbp1, Gbp5, Adgrl4,
Fam110c, Rgs5, Gata6, Gm14681, Pecam1, Ggct, Ifi47, Coq10b, Fbxo30, Dysf, Ano1, Cd93, Pde8a, Cdh23, Serpina3f, St3gal6, Rel, Hcn4, Cxcl9, Fos, Irgm1, Adgrf5, Gbp2, Arl13b, Ccnl1,
Apol10b, Atp5pb-ps, Acsm3, Saa3, Pgm1, Pkp4, Selp, Cxcl1, Mafk, Dnajb9, Taf4b, H2-M9, Odc1, Rnf125, Acsl3, Myo1b, Noct, Peg10, Adamts4, Tmem45b, Btg3, Birc3, Rflnb, Gbp3, Adtrp,
Dusp10, Hecw2, Lnx1, Cux1, Chd1, Kcnj2, Tspan15, Ggta1, Nfil3, Emcn, Adamts9, Ddx3x, Gem, Slc38a2, Mcf2l, C1qtnf9, Erg, Abcb1a, Gls, Atp8a1, Lmo7, Gimap6, Vmp1, Hilpda, Map3k8,
Procr, Arid5a, Sparcl1, Wsb1, Chchd10, Kdr, Itm2a, Slc25a25, Uaca, Hcar2, Aqp1, Gimap8, Epha2, Sde2, Ptprb, Csf2rb, Tmed5, Pde12, Acaa2, S1pr1, Saa2, BC023105, Gm3558, Ap2m1-ps, Bhlhb9,
Esam, Trp53i11, Cidea, Iigp1, Vcam1, Septin4, Ets2, Itga1, Dll4, Nes, Sgk1, Pdk4, Pls3, Taf7, Tnfrsf10b, Adm, Jak2, Il6, A730049H05Rik, Fosb, Sele, Casp4, Gja1, Ctla2a, Akap12,
Atf3, Zbtb10, Ebf3, Irf1, Cadps2, Cldn5, Ces1f, Nop58, Rbp7, Slc10a6, Helz2, Pim1, Trib1, Klf6, Nr4a1, Rapgef5, F11r, Cyyr1, Clic5, Mustn1, Cdc42ep3, Txnrd1, Cyp4b1, Uap1, Ifrd1,
Homer1, Tuba8, Sat1, Gimap4, Tnfaip6, Itpkc, Filip1, Csrnp1, Ebf2, Sik1, Kcna5, Maff, Tgtp1, Egr2, Slc16a11, Mylk, Prex2, F3, Bach1, Btnl9, Tnfrsf12a, Tnfaip3, Frat2, Mecom, Tgtp2,
Gvin-ps4, Mndal, Cxcl10, Chka, Fosl1, mt-Nd3, Apold1, Arl5b, Gfod1, Jcad, Otop1, Rps12-ps4, Ptx3, Gm10221, F830016B08Rik, Ptpn2, Plekhg1, Nfkbia, Nfkbiz, Pnrc1, Ttll7, Azin1, Gm12250, Ablim3, Cdh5,
Dgkh, Tiparp, Tm4sf1, Akap5, Etl4, Socs3, Arhgef28, Sirt1, Pakap, Ifi205, Ncald, Tnfaip2, Tbx3, Pgf, Sowahc, Mmrn2, Rrad, Myo10, Gm4841, Ppp1r2, Btg2, Myc, Arc, Ntrk3

Study: GSE128719
